GSE106295 Mertk-KO Mm Heart
Homo sapiens, Enrichr library Diabetes Perturbations GEO 2022

Study: GSE106295
Set type: genes differentially expressed in disease samples or models against controls
Resource: https://appyters.maayanlab.cloud/#/Gene_Expression_T2D_Signatures

Up-regulated or higher (182):
ACSM3, ACTN3, ACVR1C, ADAMTS19, ADNP, AIRE, BAIAP2L2, BCAN, BEST1, BMP3, BNC1, BTG3, C2CD4D, CACNA2D3, CAPN6, CCDC116, CCDC170, CENPF, CFAP54, CFAP69, CHST4, CILP2, CLEC2L, CNTD1, CNTN3,
COL4A6, CPS1, CRB2, CSMD1, CYBRD1, CYP2R1, DDI2, DKK3, DLX6, DNAJC6, DOCK3, DUSP26, ECT2L, EPHA3, EPYC, EQTN, FAM110C, FANCD2, FAXC, FBXO43, FCAMR, FGF12, FGF7, FMO4, FMOD,
FOXF2, FOXR1, FRAS1, GADL1, GAP43, GATA5, GCOM1, GEMIN4, GHRL, GLTPD2, GLYAT, GNGT1, GP1BB, GPR135, GPRIN3, GRIA4, GRIN2C, HAMP, HAPLN1, HDX, HHIPL2, HSD17B14, ITGAD, JMJD7, KCNJ16,
KCTD19, KMO, KRT19, KRT8, LANCL3, LMNTD1, LRP2, LRRC75B, LRRIQ3, LRRN4, LRTM2, MAPK15, MLANA, MRAP2, MS4A4A, MSLN, MSMP, MUC16, MUC2, MYBPHL, MYL4, MYL7, MYLK2, NDST4, NOTUM,
NPPA, NRCAM, OOEP, OTUD7A, OVGP1, P2RY10, PAX3, PAX5, PCDHB6, PIF1, PLA2G4B, PLAC1, PLPPR5, PNOC, PPEF1, PPP1R1B, PRDM6, PRDM8, PRR15L, PRRT2, PTGER3, PTGFR, PTPRT, RAB33A, RAB3C,
RASEF, RNF180, RPS6KA6, RSPO3, RXFP1, SATB2, SBK3, SCML2, SERPINA12, SERPINA9, SLC15A2, SLC16A4, SLC23A3, SLC25A43, SLC26A3, SLC2A2, SLC38A5, SLC39A8, SLC6A7, SLC7A13, SLITRK4, SLN, SOAT2, SPHKAP, SPTBN5,
STK26, STMND1, STYX, TDRD6, TENM2, TFAP2A, TGM4, TIGIT, TM4SF5, TMEM130, TMEM163, TMEM265, TMEM52B, TMPRSS11B, TMPRSS5, TNFRSF11B, TNNI1, TRHDE, TRPV3, TSPO2, UNC80, UPK1B, UPK3B, UPRT, VSNL1,
VTCN1, WNK3, XKR4, ZCCHC18, ZFHX4, ZFP57, ZFP82

Down-regulated or lower (145):
- NCR1 (natural cytotoxicity triggering receptor 1)
- ADGRB1 (adhesion G protein-coupled receptor B1)
- LGALS2 (galectin 2)
- ADAM28 (ADAM metallopeptidase domain 28)
- CRYBB1 (crystallin beta B1)
- SYT5 (synaptotagmin 5)
- FOSB (FosB proto-oncogene, AP-1 transcription factor subunit)
- SCIMP (SLP adaptor and CSK interacting membrane protein)
- C1QTNF3 (C1q and TNF related 3)
- CD7 (CD7 molecule)
- PLCH2 (phospholipase C eta 2)
- NR4A2 (nuclear receptor subfamily 4 group A member 2)
- GZMB (granzyme B)
- CXCL1 (C-X-C motif chemokine ligand 1)
- FAM167B (family with sequence similarity 167 member B)
- RNASE1 (ribonuclease A family member 1, pancreatic)
- UPK1A (uroplakin 1A)
- ARHGEF33 (Rho guanine nucleotide exchange factor 33)
- SNCA (synuclein alpha)
- KLRK1 (killer cell lectin like receptor K1)
- COL9A3 (collagen type IX alpha 3 chain)
- AIF1 (allograft inflammatory factor 1)
- CXCL10 (C-X-C motif chemokine ligand 10)
- FOS (Fos proto-oncogene, AP-1 transcription factor subunit)
- RTL1 (retrotransposon Gag like 1)
- ZCWPW2 (zinc finger CW-type and PWWP domain containing 2)
- FSD1 (fibronectin type III and SPRY domain containing 1)
- PET117 (PET117 cytochrome c oxidase chaperone)
- ANKRD53 (ankyrin repeat domain 53)
- HPCA (hippocalcin)
- ATF3 (activating transcription factor 3)
- THEMIS (thymocyte selection associated)
- TROAP (trophinin associated protein)
- EDN3 (endothelin 3)
- PLAC8 (placenta associated 8)
- NPAS3 (neuronal PAS domain protein 3)
- PLA2G2F (phospholipase A2 group IIF)
- NR4A3 (nuclear receptor subfamily 4 group A member 3)
- BPIFC (BPI fold containing family C)
- FETUB (fetuin B)
- APOLD1 (apolipoprotein L domain containing 1)
- CDCA7L (cell division cycle associated 7 like)
- CENPW (centromere protein W)
- CARD11 (caspase recruitment domain family member 11)
- CELA1 (chymotrypsin like elastase 1)
- LPAR5 (lysophosphatidic acid receptor 5)
- CTSE (cathepsin E)
- TRIM40 (tripartite motif containing 40)
- IRF1 (interferon regulatory factor 1)
- PTHLH (parathyroid hormone like hormone)
- COL9A2 (collagen type IX alpha 2 chain)
- TMEM221 (transmembrane protein 221)
- FAIM2 (Fas apoptotic inhibitory molecule 2)
- SIX2 (SIX homeobox 2)
- CD52 (CD52 molecule)
- GCHFR (GTP cyclohydrolase I feedback regulator)
- LTK (leukocyte receptor tyrosine kinase)
- PITX3 (paired like homeodomain 3)
- ERICH4 (glutamate rich 4)
- GSDMA (gasdermin A)
- RD3 (RD3 regulator of GUCY2D)
- TMEM150B (transmembrane protein 150B)
- SYNDIG1 (synapse differentiation inducing 1)
- GABRA1 (gamma-aminobutyric acid type A receptor subunit alpha1)
- BTG2 (BTG anti-proliferation factor 2)
- UNC79 (unc-79 subunit of NALCN channel complex)
- GATM (glycine amidinotransferase)
- AIPL1 (AIP like 1 HSP90 co-chaperone)
- CD274 (CD274 molecule)
- HSPA1B (heat shock protein family A (Hsp70) member 1B)
- LIPC (lipase C, hepatic type)
- PILRA (paired immunoglobin like type 2 receptor alpha)
- ZBP1 (Z-DNA binding protein 1)
- P2RX1 (purinergic receptor P2X 1)
- ZBTB9 (zinc finger and BTB domain containing 9)
- CD72 (CD72 molecule)
- ZMYND10 (zinc finger MYND-type containing 10)
- SERINC2 (serine incorporator 2)
- CAPN11 (calpain 11)
- AMH (anti-Mullerian hormone)
- RPL39L (ribosomal protein L39 like)
- GIMAP7 (GTPase, IMAP family member 7)
- UBD (ubiquitin like modifier D)
- ITPKA (inositol-trisphosphate 3-kinase A)
- HSPA1A (heat shock protein family A (Hsp70) member 1A)
- MUC15 (mucin 15, cell surface associated)
- GZMA (granzyme A)
- CD300LF (CD300 molecule like family member f)
- NLRC5 (NLR family CARD domain containing 5)
- ST6GALNAC5 (ST6 N-acetylgalactosaminide alpha-2,6-sialyltransferase 5)
- MANSC4 (MANSC domain containing 4)
- PSMB8 (proteasome 20S subunit beta 8)
- CCL8 (C-C motif chemokine ligand 8)
- SAPCD1 (suppressor APC domain containing 1)
- GRM4 (glutamate metabotropic receptor 4)
- RNF208 (ring finger protein 208)
- GBP6 (guanylate binding protein family member 6)
- RAB42 (RAB42, member RAS oncogene family)
- BID (BH3 interacting domain death agonist)
- CYP8B1 (cytochrome P450 family 8 subfamily B member 1)
- PBK (PDZ binding kinase)
- ICA1L (islet cell autoantigen 1 like)
- STAT1 (signal transducer and activator of transcription 1)
- SIK1 (salt inducible kinase 1)
- ALX4 (ALX homeobox 4)
- TIGD3 (tigger transposable element derived 3)
- STAC (SH3 and cysteine rich domain)
- CLDN23 (claudin 23)
- SACK1C (scaffolding CK1 anchoring protein C)
- EOMES (eomesodermin)
- ZMYND12 (zinc finger MYND-type containing 12)
- NLRP12 (NLR family pyrin domain containing 12)
- NTNG1 (netrin G1)
- MMRN1 (multimerin 1)
- RTN4R (reticulon 4 receptor)
- PCDH10 (protocadherin 10)
- RNASE10 (ribonuclease A family member 10 (inactive))
- PCDHGA8 (protocadherin gamma subfamily A, 8)
- DNAJB1 (DnaJ heat shock protein family (Hsp40) member B1)
- GDF15 (growth differentiation factor 15)
- SLC18A1 (solute carrier family 18 member A1)
- BEGAIN (brain enriched guanylate kinase associated)
- BATF2 (basic leucine zipper ATF-like transcription factor 2)
- PRR36 (proline rich 36)
- YDJC (YdjC chitooligosaccharide deacetylase homolog)
- SKOR1 (SKI family transcriptional corepressor 1)
- LAG3 (lymphocyte activating 3)
- EGR2 (early growth response 2)
- PSMB9 (proteasome 20S subunit beta 9)
- PMEL (premelanosome protein)
- TAP1 (transporter 1, ATP binding cassette subfamily B member)
- SOX2 (SRY-box transcription factor 2)
- DLK2 (delta like non-canonical Notch ligand 2)
- TSTD1 (thiosulfate sulfurtransferase like domain containing 1)
- CD3G (CD3 gamma subunit of T-cell receptor complex)
- SLC25A18 (solute carrier family 25 member 18)
- CCL4 (C-C motif chemokine ligand 4)
- PLK3 (polo like kinase 3)
- CUZD1 (CUB and zona pellucida like domains 1)
- NR4A1 (nuclear receptor subfamily 4 group A member 1)
- CXCL9 (C-X-C motif chemokine ligand 9)
- IL1B (interleukin 1 beta)
- KCNH1 (potassium voltage-gated channel subfamily H member 1)
- M1AP (meiosis 1 associated protein)
- FOXD2 (forkhead box D2)
